Organism: Homo sapiens
Source: Harmonizome dataset Carcinogenome Chemical Perturbation Carcinogenicity Signatures
Set type: small molecule perturbation
Association: gene-small molecule perturbation associations by differential expression of gene following small molecule perturbation
Measurement: gene expression by L1000 assay

Increased expression (21):
MEF2C, SSBP2, FGFR4, CASP2, MTA2, MDM4, RBBP5, ZBTB35, TNNI1, MYL1, FKBP14, HNRNPH1, CSRP3, MYBPH, MYL2, CHRNB1, SSR3, STT3A, KLHL41, MYOT, DNTT

Decreased expression (11):
TSPAN4 TES BASP1 NUP85 KCTD2 THAP11 MRPL58 TMEM94 KRT14 CBR3 CD8A

Set: CRCGN016_MCF10A.TP53.M_24H:L01
sorbic-acid 99.3 um perturbation at 24 h in MCF10A.TP53.M (Carcinogenome)
